Gene set: pyrazinamide-2839
Species: Homo sapiens
Database: Harmonizome dataset CMAP Signatures of Differentially Expressed Genes for Small Molecules
Set type: small molecule perturbation
Association: gene-small molecule associations by differential expression of gene following small molecule perturbation
Measurement: gene expression by microarray

Increased expression (98):
- A4GNT (alpha-1,4-N-acetylglucosaminyltransferase)
- ACADS (acyl-CoA dehydrogenase short chain)
- ADGRG1 (adhesion G protein-coupled receptor G1)
- ALOX5AP (arachidonate 5-lipoxygenase activating protein)
- APBB2 (amyloid beta precursor protein binding family B member 2)
- APOC1 (apolipoprotein C1)
- ATF7IP (activating transcription factor 7 interacting protein)
- BIN1 (bridging integrator 1)
- C3orf18 (chromosome 3 open reading frame 18)
- C5AR2 (complement C5a receptor 2)
- C8ORF60
- CAMSAP1 (calmodulin regulated spectrin associated protein 1)
- CASP9 (caspase 9)
- CCDC71 (coiled-coil domain containing 71)
- CCT8 (chaperonin containing TCP1 subunit 8)
- CD53 (CD53 molecule)
- CEACAM5 (CEA cell adhesion molecule 5)
- CIZ1 (CDKN1A interacting zinc finger protein 1)
- CLEC11A (C-type lectin domain containing 11A)
- CLSPN (claspin)
- COL1A1 (collagen type I alpha 1 chain)
- CPNE7 (copine 7)
- CYP2W1 (cytochrome P450 family 2 subfamily W member 1)
- CYTH4 (cytohesin 4)
- DIO2 (iodothyronine deiodinase 2)
- DRD2 (dopamine receptor D2)
- DTNB (dystrobrevin beta)
- EED (embryonic ectoderm development)
- ELK3 (ETS transcription factor ELK3)
- ERN2 (endoplasmic reticulum to nucleus signaling 2)
- FCGR2C (Fc gamma receptor IIc (gene/pseudogene))
- FGFR1 (fibroblast growth factor receptor 1)
- FLOT1 (flotillin 1)
- FXYD5 (FXYD domain containing ion transport regulator 5)
- GABRG2 (gamma-aminobutyric acid type A receptor subunit gamma2)
- GADD45G (growth arrest and DNA damage inducible gamma)
- GPR37 (G protein-coupled receptor 37)
- GSN (gelsolin)
- GTF2A1 (general transcription factor IIA subunit 1)
- H4C5 (H4 clustered histone 5)
- HIPK2 (homeodomain interacting protein kinase 2)
- HLA-C (major histocompatibility complex, class I, C)
- HTR1F (5-hydroxytryptamine receptor 1F)
- IL17RA (interleukin 17 receptor A)
- IL6ST (interleukin 6 cytokine family signal transducer)
- ING2 (inhibitor of growth family member 2)
- INPP5B (inositol polyphosphate-5-phosphatase B)
- KCTD7 (potassium channel tetramerization domain containing 7)
- KDM8 (lysine demethylase 8 (putative))
- LIMCH1 (LIM and calponin homology domains 1)
- LSM14B (LSM family member 14B)
- LYL1 (LYL1 basic helix-loop-helix family member)
- MED1 (mediator complex subunit 1)
- MFAP3L (microfibril associated protein 3 like)
- MITF (melanocyte inducing transcription factor)
- MST1 (macrophage stimulating 1)
- MYO9A (myosin IXA)
- NCF1C (neutrophil cytosolic factor 1C (pseudogene))
- NDRG2 (NDRG family member 2)
- NHERF2 (NHERF family PDZ scaffold protein 2)
- NOD1 (nucleotide binding oligomerization domain containing 1)
- NR3C1 (nuclear receptor subfamily 3 group C member 1)
- NSUN6 (NOP2/Sun RNA methyltransferase 6)
- PARP12 (poly(ADP-ribose) polymerase family member 12)
- PCDHGB5 (protocadherin gamma subfamily B, 5)
- PDLIM7 (PDZ and LIM domain 7)
- PGAM2 (phosphoglycerate mutase 2)
- PIGR (polymeric immunoglobulin receptor)
- PLSCR1 (phospholipid scramblase 1)
- RAB11B (RAB11B, member RAS oncogene family)
- RABGAP1L (RAB GTPase activating protein 1 like)
- RBM5 (RNA binding motif protein 5)
- RGS12 (regulator of G protein signaling 12)
- RHOBTB2 (Rho related BTB domain containing 2)
- RTCA (RNA 3'-terminal phosphate cyclase)
- SIGLEC8 (sialic acid binding Ig like lectin 8)
- SLC1A4 (solute carrier family 1 member 4)
- SLC20A2 (solute carrier family 20 member 2)
- SLC43A1 (solute carrier family 43 member 1)
- SLC66A1 (solute carrier family 66 member 1)
- SLN (sarcolipin)
- SMARCA4 (SWI/SNF related BAF chromatin remodeling complex subunit ATPase 4)
- SOAT2 (sterol O-acyltransferase 2)
- SOX15 (SRY-box transcription factor 15)
- SPOCK2 (SPARC (osteonectin), cwcv and kazal like domains proteoglycan 2)
- SSX1 (SSX family member 1)
- STAG3L1 (STAG3 cohesin complex component like 1 (pseudogene))
- STX7 (syntaxin 7)
- SWAP70 (switching B cell complex subunit SWAP70)
- TAB1 (TGF-beta activated kinase 1 (MAP3K7) binding protein 1)
- TBX6 (T-box transcription factor 6)
- TGM2 (transglutaminase 2)
- UBE3A (ubiquitin protein ligase E3A)
- ULK2 (unc-51 like autophagy activating kinase 2)
- VDR (vitamin D receptor)
- WAPL (WAPL cohesin release factor)
- ZNF236 (zinc finger protein 236)
- ZNF444 (zinc finger protein 444)

Decreased expression (99):
- ABHD18 (abhydrolase domain containing 18)
- ADPRM (ADP-ribose/CDP-alcohol diphosphatase, manganese dependent)
- ALOX12P2 (arachidonate 12-lipoxygenase pseudogene 2)
- ANKFY1 (ankyrin repeat and FYVE domain containing 1)
- ARC (activity regulated cytoskeleton associated protein)
- BCL9 (BCL9 transcription coactivator)
- BIK (BCL2 interacting killer)
- C1orf159 (chromosome 1 open reading frame 159)
- CA5BP1 (carbonic anhydrase 5B pseudogene 1)
- CALCOCO1 (calcium binding and coiled-coil domain 1)
- CAPN15 (calpain 15)
- CLBA1 (clathrin binding box of aftiphilin containing 1)
- CLCF1 (cardiotrophin like cytokine factor 1)
- CPSF7 (cleavage and polyadenylation specific factor 7)
- DGAT1 (diacylglycerol O-acyltransferase 1)
- DMTN (dematin actin binding protein)
- DNAL4 (dynein axonemal light chain 4)
- DRC9 (dynein regulatory complex subunit 9)
- DSN1 (DSN1 component of MIS12 kinetochore complex)
- DTWD1 (DTW motif tRNA-uridine aminocarboxypropyltransferase 1)
- DZANK1 (double zinc ribbon and ankyrin repeat domains 1)
- ERCC5 (ERCC excision repair 5, endonuclease)
- FBXL6 (F-box and leucine rich repeat protein 6)
- FCHSD2 (FCH and double SH3 domains 2)
- FSD1 (fibronectin type III and SPRY domain containing 1)
- GK3 (glycerol kinase 3)
- GNAZ (G protein subunit alpha z)
- GRAMD4 (GRAM domain containing 4)
- GRWD1 (glutamate rich WD repeat containing 1)
- GUSBP3 (GUSB pseudogene 3)
- HDAC11 (histone deacetylase 11)
- HLA-J (major histocompatibility complex, class I, J (pseudogene))
- HP1BP3 (heterochromatin protein 1 binding protein 3)
- HYI (hydroxypyruvate isomerase (putative))
- IL4R (interleukin 4 receptor)
- JMJD4 (jumonji domain containing 4)
- KLK5 (kallikrein related peptidase 5)
- LGALS3BP (galectin 3 binding protein)
- LOC100272216
- LOC390998
- LRP5L (LDL receptor related protein 5 like (pseudogene))
- LRRC8E (leucine rich repeat containing 8 VRAC subunit E)
- LYRM9 (LYR motif containing 9)
- MAGI1 (membrane associated guanylate kinase, WW and PDZ domain containing 1)
- MAN2C1 (mannosidase alpha class 2C member 1)
- MATCAP2 (microtubule associated tyrosine carboxypeptidase 2)
- MBNL3 (muscleblind like splicing regulator 3)
- MED9 (mediator complex subunit 9)
- MPI (mannose phosphate isomerase)
- MTMR11 (myotubularin related protein 11)
- MYO1E (myosin IE)
- NSD1 (nuclear receptor binding SET domain protein 1)
- OLFML2A (olfactomedin like 2A)
- OLFML3 (olfactomedin like 3)
- P3H1 (prolyl 3-hydroxylase 1)
- PDK1 (pyruvate dehydrogenase kinase 1)
- PIBF1 (progesterone immunomodulatory binding factor 1)
- PLA2G15 (phospholipase A2 group XV)
- PODXL2 (podocalyxin like 2)
- POLL (DNA polymerase lambda)
- POLR1HASP (POLR1H antisense, pseudogene)
- RAB33B (RAB33B, member RAS oncogene family)
- RINT1 (RAD50 interactor 1)
- RPS6KA4 (ribosomal protein S6 kinase A4)
- SIX1 (SIX homeobox 1)
- SLC12A8 (solute carrier family 12 member 8)
- SLC25A22 (solute carrier family 25 member 22)
- SPIDR (scaffold protein involved in DNA repair)
- SPON2 (spondin 2)
- SREK1IP1 (SREK1 interacting protein 1)
- STAG3L4 (STAG3 cohesin complex component like 4 (pseudogene))
- STARD5 (StAR related lipid transfer domain containing 5)
- STXBP2 (syntaxin binding protein 2)
- SUV39H2 (SUV39H2 histone lysine methyltransferase)
- SYBU (syntabulin)
- SYNC (syncoilin, intermediate filament protein)
- TAF4B (TATA-box binding protein associated factor 4b)
- TGFB3 (transforming growth factor beta 3)
- TH (tyrosine hydroxylase)
- THBS3 (thrombospondin 3)
- TMEM209 (transmembrane protein 209)
- TMEM62 (transmembrane protein 62)
- TNFSF13 (TNF superfamily member 13)
- TOP6BL (TOP6B like initiator of meiotic double strand breaks)
- TPST2 (tyrosylprotein sulfotransferase 2)
- TRABD (TraB domain containing)
- UAP1L1 (UDP-N-acetylglucosamine pyrophosphorylase 1 like 1)
- VAX2 (ventral anterior homeobox 2)
- VGF (VGF nerve growth factor inducible)
- VPS33A (VPS33A core subunit of CORVET and HOPS complexes)
- WDR33 (WD repeat domain 33)
- ZBTB48 (zinc finger and BTB domain containing 48)
- ZDHHC11 (zDHHC palmitoyltransferase 11)
- ZDHHC14 (zDHHC palmitoyltransferase 14)
- ZNF204P (zinc finger protein 204, pseudogene)
- ZNF329 (zinc finger protein 329)
- ZNF623 (zinc finger protein 623)
- ZNF767P (zinc finger family member 767, pseudogene)
- ZNF770 (zinc finger protein 770)
